Amoxapine-313 mg/kg in CMC-Rat-Heart-5d
Rattus norvegicus, Enrichr library DrugMatrix

Set type: genes differentially expressed in rat or human cells and tissues after a compound
Resource: https://ntp.niehs.nih.gov/drugmatrix/

Up-regulated or higher (305):
Abcc1, Acaa2, Acadm, Acat1, Ackr3, Acot13, Acox1, Acsl1, Actr10, Adhfe1, Adprhl1, Aifm1, Ak3, Akr1a1, Aldh6a1, Amfr, Ankmy2, Anp32e, Anxa5, Ap2m1, Apoe, Apoo, Arf4, Arhgap18, Arl2bp,
Arl8b, Armc10, Atp5f1a, Atp5f1c, Atp5mc1, Atp5mc2, Atp5pb, Atp5po, Atp6v0b, Bag2, Bag3, Bckdhb, Bex3, Bnip1, Bola1, Bri3, Btg2, Bud31, Bzw2, C17h6orf62-ps1, Calm2, Calm3, Ccdc47, Ccng1, Ccni,
Cd36, Cd48, Cd63, Cdk11bl1, Chmp5, Ciao2b, Ciapin1, Cisd1, Ckm, Clcc1, Clic2, Clk4, Clpx, Cltc, Cops2, Cops9, Cox6a2, Cox7b, Cox8b, Cpd, Cpt1b, Cr1l, Cryab, Cul3, Cxxc5,
Cycs, Cyp2c6, Cyp2e1, Cyp4f6, Dab2ip, Dcn, Ddc, Ddx27, Ddx50, Decr1, Dek, Dhrs7c, Dlg1, Dnaja2, Dnajb6, Dock9, Dusp7, Dync1i2, Dynll1, Echs1, Ednra, Eef1b2, Egln1, Eif2s1, Eif5,
Esd, Fam162a, Fam174a, Fbxo9, Fh, Fhl1, Fhl2, Fitm2, Fmc1, Fos, Fyttd1, Fzd5, G0s2, Gbe1, Gja1, Glul, Gpbp1, Gpc1, Hacd2, Hbs1l, Hibadh, Hltf, Hmga2, Hmgn3, Hnrnpk,
Hnrnpm, Hprt1, Hsbp1, Hspb6, Ibsp, Ier2, Ift81, Inha, Irf2bpl, Irf7, Itgb1, Ivns1abp, Jade1, Kank1, Kansl2, Kat2b, Klc1, Klf4, Kmt5a, Krcc1, Lamp1, Lamp2, Lcp1, Ldaf1, Ldhb,
Lgals3, Lix1l, Lmod2, LOC494529, LOC690109, Lsm14a, Ltap1, Lum, Lypla2, Mavs, Mccc1, Mdh2, Mfn2, Mllt6, Mmp14, Morc3, Mrfap1, Mrpl18, Mrpl41, Msantd4, Mtarc2, Mybpc3, Mylk3, Ndufa10l1, Ndufb11,
Nedd4, Nedd8, Nek7, Nexn, Nfe2l2, Nnt, Npm1, Nrbp2, Nudt4, Oxr1, Pacc1, Pbld1, Pccb, Pde4dip, Penk, Pfdn5, Pgam1, Phb2, Pitpnb, Pklr, Plaat3, Pln, Plpbp, Plpp3, Pmpca,
Pnrc1, Pole4, Ppp1cb, Ppp2ca, Psma1, Psma5, Psma6, Psmb3, Psmc5, Psmd2, Psmd6, Psme1, Psme2, Ptpn11, Pts, Qki, Rab11a, Rab5if, Rack1, Rbis, Rbm10, Rbp1, Retreg1, Retsat, RGD1561181,
RGD1564906, Rheb, Rhot1, Rmnd5a, Rnf10, Rnpep, Rpl10, Rpl23, Rpl32, Rpl39, Rpl6, Rps15, Rps6, Rps8, Rrad, Rraga, RT1-DMb, Rxrg, S100a4, Sdcbp, Secisbp2l, Selenop, Selenow, Sgcb, Sik1,
Slc16a1, Slc25a30, Slc25a4, Slc30a9, Slc35f5, Slc38a2, Snrnp27, Snrpb, Snrpel1, Sod1, Sorbs1, Sorbs2, Sparc, Spcs3, Srgn, Srsf5, St3gal6, Stau1, Swi5, Sypl1, Tceal8, Tceal9, Tcp1, Timm10, Tmed2,
Tmed4, Tmem50b, Tmem65, Tor1aip1, Trappc13, Tspan3, Txlnb, Txnip, Ube2b, Ube2j2, Ubl3, Ugp2, Uqcrh, Urod, Use1, Usp14, Usp33, Utp3, Vdac2, Washc3, Wls, Xpo7, Ybx1, Ybx3, Ywhah,
Zfand6, Zfp330, Zfp36, Zfp36l1, Zfx

Down-regulated or lower (295):
Abcf2, Acads, Acadvl, Acp6, Acta1, Actn2, Adam15, Akr1b1, Akt1, Akt2, Alas1, Alas2, Alpk3, Aoc3, Apln, Arhgef7, Arid2, Asic3, Atp5f1d, Atp5mc3, Atp5mf, Babam1, Banf1, Bckdk, Bola3,
Bsg, Btbd1, Btf3, C20h6orf136, C7h8orf82, Ca14, Card19, Casq1, Casq2, Cav1, Cavin2, Cavin3, Ccdc167, Cd74, Cdipt, Cfl1, Cidea, Clpp, Clu, Cmc1, Coa5, Col4a1, Col4a5, Col5a1, Col5a3,
Col6a1, Col6a3, Cope, Copz2, Coq10a, Cox10, Cox14, Cox18, Cox5a, Cox7a2l, Crat, Cs, Csrp3, Cuta, Dennd5a, Depp1, Dlat, Dnajc15, Dnpep, Doc2g, Dram2, Dsp, Dusp3, Eef2, Ehd2,
Ehd4, Eif4e2, Eln, Enc1, Fabp4, Fads3, Fam111a, Fbln5, Fbxw5, Fez2, Fitm1, Fth1, Fuom, Gadd45a, Ghdc, Glod5, Gnb1, Gpihbp1, Gpx3, Guk1, Habp4, Hacd1, Hadh, Hand1, Hcfc1r1,
Herpud1, Hhatl, Hipk2, Hk1, Hopx, Hrc, Hrg, Hspa5, Hspa8, Hspb7, Hspb8, Htra1, Idh3a, Idh3g, Igfbp5, Immt, Inpp5a, Iqsec2, Irf9, Isyna1, Itgb1bp2, Kansl3, Kcna2, Kdelr1, Kgd4,
Khk, Pnp, Lage3, Lamtor2, Laptm4b, Lgals1, Lias, Lmcd1, LOC120102456, Loxl1, Ltbp4, Lynx1, Macrod1, Maged2, Map1a, Marchf6, Marcksl1, Mbd3, Mdh1, Med1, Med25, Mfap5, Mfge8, Micos10, Mlip,
Mmp15, Mmp2, Mpc1, Mpnd, Mrpl15, Mrpl16, Mrpl17, Mrpl28, Mrpl30, Mrpl4, Mrpl53, Mrps12, Mrps16, Mrps23, Mrps24, Mrps5, Mrps9, Msrb1, Mtch2, Myadm, Myadml2, Myh9, Myl3, Nap1l4, Ncln,
Ndufa3, Ndufa5, Ndufb10, Ndufb5, Ndufb7, Ndufb8, Ndufs2, Neurl2, Nfib, Nlgn2, Nptxr, Nr0b2, Nrep, Obscn, Ola1, Oxa1l, P4hb, Pabir1, Pacsin2, Palm2akap2, Paqr6, Park7, Pcolce, Pdk4, Pdlim3,
Pecr, Pgk1, Phospho1, Pitpnm1, Pla2g5, Plec, Plekhf1, Pmm2, Pmp22, Pnpla2, Popdc2, Ppa1, Ppif, Ppp1ca, Ppp1r18, Ppp1r9b, Ppp2r1b, Ppp3r1, Prdx2, Prph, Psma2, Psmb7, Psmd4, Ptp4a3, Ptpa,
Rab3a, Ramp2, Rarres2, Rhoc, Rhog, Rnps1, Rpl12, Rpl29, Rps10, Rps11, Rps19, Rtl8a, S100a16, Sars1, Scn1b, Scn7a, Sdhb, Serf2, Sert1, Sh3bgr, Shank3, Slc25a3, Slc48a1, Slc4a3, Sln,
Slpi, Smad5, Smim3, Sox18, Spink8, Srp68, Stx17, Tacr1, Tafazzin, Tagln2, Tarbp2, Tcf4, Tfrc, Tie1, Timp4, Tle5, Tln1, Tmcc2, Tmem14c, Tmem38a, Tnfrsf12a, Tnfsf12, Tnks2, Tnni3, Tns1,
Tob2, Tpm1, Tppp3, Tprg1l, Trappc2l, Trim72, Tspan12, Tuba1b, Tubb4b, Txn1, Ucp2, Unc119, Uqcc1, Uqcc2, Uqcrc2, Usp5, Vegfb, Vim, Vps51, Xirp1
